Organism: Homo sapiens
Source: Enrichr library L1000 Kinase and GPCR Perturbations
Set type: genes differentially expressed after knockdown, knockout, mutation or overexpression of the named gene
Resource: https://clue.io/

Up-regulated or higher (300):
RBM34, ACSL6, TRPM3, CAMK2B, SETDB1, SMAD5-AS1, TLL1, BPY2, MARK2, RXRB, SSTR4, RAB6B, ESS2, DGCR2, AAK1, VPS11, TLX2, PIK3R2, SOCS1, FLJ13224, ACHE, TRIP11, POU6F2, PDE6H, CPSF4,
TEX13B, UNC5B, NEUROD2, ARHGEF11, OR10J1, GAPDH, PRDM10, ZNF749, SLC6A2, WDR59, SCAND2P, RPA4, TRPM1, SMARCA4, CLCN2, ZNF142, LOC730227, PCDH11X, FRMD1, ZZEF1, PCDHB11, MED25, TP73, PCDHA2, ZNF556,
SLC38A7, ZPR1P1, POU2F1, IDUA, NRG2, TRHR, HR44, GRB10, VPS53, TLN2, PPARD, DOCK6, GABRG3, HHLA1, SERPINB10, ZBTB7A, CNNM2, RHBDL1, ADCYAP1, MIP, NEU2, ACR, TBC1D17, VPS13B, SRPK2,
PATZ1, PLSCR2, GTPBP1, SNX16, GRIN2B, CACNA1B, ASCL3, MAU2, ACTL6B, CREBBP, PCDHGA3, PDPK1, FAM13C, PDCD11, ZNF180, ARK2N, AKAP8L, ZNF280A, KIAA0408, ZNF235, CA5B, CACNG2, NRXN3, EFNA2, DHX34,
RPL37, HPS1, ZNF549, OR2S2, NPVF, KCNV2, RANBP3, PDE12, PPFIA3, ST8SIA3, MMP27, DNAJC6, TAF6L, TLL2, OSBPL2, ARSB, ZNF225, CRTC1, PHKA2, PRDM9, AFF2, SMG9, GPR173, MCPH1, LRRN2,
GRIK4, IFT54, WIZ, NEU3, PCDHB17P, KDM4A, MECP2, SENP6, SLC17A4, LY6G6E, EHMT2, PCDHGA11, ZKSCAN5, NPY2R, POLR1C, ATP2B3, KRT33B, CHERP, LOC157562, SUGP1, GPR75, TACR1, SEMA3F, LOC257152, CTSL,
FKRP, MAP3K7, CHRM5, ABCD1, PGAM1, OVOL1, INTS15, RAD54L2, RPS15, RCVRN, IL12A, MLLT10, FAM224A, TP53, CDK5R2, GIGYF2, FETUB, BTN2A3P, PCDHGA1, CRHR1, ZFTRAF1, FOXE3, CHRNA4, GAB1, ZNF391,
ZNF407, ST7, KRTAP1-1, LAMB4, PSORS1C1, CTIF, PTPRR, CABP5, ZNF696, TAP2, EOGT, PRELID3A, PCDH11Y, PML, MELTF, REXO4, MAGEC3, OR1F2P, OR2F1, MYF5, RFX1, CSNK1E, ZNF112, CCDC82, BRD4,
DOP1A, IFNA6, LOC100093698, AP3B2, EPM2A, TOP3B, RASGRF1, KCNC4, H4C7, EPS15L1, CCDC93, PIK3R3, KIAA1654, MED14, COQ8B, NTRK3, EEA1, KIF3C, SNAPC4, PTPN21, MTOR, SMG6, BFSP2, TTC22, PPIA,
RPS24, ABHD6, MYO3A, NEUROD4, MMP26, PIAS4, LPCAT4, HTT, HES2, PAPOLG, CYP2A7P1, CNOT4, HLA-DMA, CADPS, BLZF1, GRK4, TBC1D22B, BTRC, UPF1, WNT6, ZNF614, ARHGEF12, YJU2, ADRA1A, HNF4G,
TNPO2, WBP4, HUWE1, PCDHB1, APC, PFN1, URB1, EFR3B, ALOXE3, IRGQ, ARHGEF4, RASAL2, WNT2B, OPRK1, EMC1, MIER2, CYP2U1, RAB3GAP2, SLC6A9, CPLANE1, SIRT6, RFPL1S, DRD2, CCL27, SLC2A11,
CROCC, FLJ42627, RABEP2, KIF26B, PLXNA2, ZBTB40, TMLHE, TEX15, ASMTL-AS1, TAOK2, THOC2, DAB1, KRT38, PACC1, RNF216, HTR4, CAMSAP1, DLG3, ZNF3, LILRP2, BCORL1, THPO, CHRNB3, MEGF8, CHRNB4

Down-regulated or lower (300):
PTTG3P, GOLGA2P5, SLC22A6, ZCCHC4, MAPKAPK5-AS1, GH2, MBD2, APAF1, CHAF1A, ERGIC3, S100A5, TRAIP, NUP188, IARS2, PIGO, TMEM212, PDE11A, TXNRD3, FANCA, DCTN3, HIC1, NUP88, CEMP1, NACA2, NME1,
HAX1, NUDT18, COPS6, ADGRE3, RBL1, AURKA, TRBC2, MIA2, TPX2, DEFB126, TIMELESS, SLITRK2, RPS23, TACO1, GUCA1B, COL4A4, SCCPDH, JTB, PSMC3, MYH15, AUNIP, PRORP, H2AX, CCDC70, UBE2C,
CDCA3, COG4, ATP11A, ACOT9, YIF1B, LSM4, IL27RA, LOC100507284, ART1, ROCK1, TUBGCP2, SIGLEC7, AURKB, THTPA, RPL21, CENPF, RPL23AP53, PSMB6, LOC100506469, NIPSNAP1, PMS2P1, NDUFA10, TPSD1, KIF22, BNIP1,
SSX3, GDF15, TNFRSF4, RRAGA, GPATCH4, HNRNPDL, EMC3, KISS1, UROS, ICE2, MIS12, SLC1A7, BUB1, CEP72, MXD3, DDX50, DUS2, DDX46, CDC23, RPS3A, SSTR5, RAB28, TTTY2, BMP8B, SPG21,
CRYGC, NKX2-8, UQCR10, OR5I1, TMEM109, VIPR2, SCAND1, TRNAU1AP, LRRC20, MNX1, RNASEH1, ASCC1, BIRC5, CABYR, IL12RB1, POU4F3, ITGAE, SEC14L4, TMED10, FH, KIF25-AS1, TUB, TYMS, NDUFAF5, OPRL1,
RPSA, POU2F2, MTHFR, APOO, CCHCR1, AGAP2, LYRM9, NECTIN1, SDHB, ZNF613, IFNAR2, INSL6, S100A13, CDC25A, ECH1, NDUFS8, CENPO, PCBD1, CCNJL, MED27, SOX14, GABRR2, SEC23A, FAM182B, ANXA7,
RPL39, HAUS5, WRAP53, MASP1, MMP20, STAMBP, NXT1, NDUFA5, PRSS23, PRCP, CCNB1, DRG1, FCHO1, ATRAID, RAD51, CHMP4A, CHTOP, SIRT5, MYO10, USP22, PDX1, TNP1, LIMK1, FIS1, PRM2,
E2F1, ENTPD2, LPAR4, NR0B1, IGHA1, DECR1, STX2, JMJD6, CCNA2, LGSN, CDC25C, PEX19, RPA2, COA1, TK1, VSX1, NCAPG, RARB, SELENOF, DLD, PCDHA3, MTMR8, SPDL1, KDELR2, ECD,
PDGFB, PCMT1, PCIF1, CINP, CNOT9, PLPPR2, PGK2, MINAR1, FBXO24, NUP214, GTF2E1, LAMA1, DTX2P1-UPK3BP1-PMS2P11, POLR2L, KIF20B, ALG5, MYCBP, MRPS12, HMMR, MCM3, ID2B, SLC35B1, PPIE, SPAG11A, CSNK1G1,
SNX17, MTCH2, PMS2P3, TIMM10, RPLP0, IKZF4, C10orf95, TGFB2, MTHFD1, RTCB, TMCO6, WAS, QTGAL, TOP2A, ENOSF1, PLK4, CSRP1, CT62, ADCY10, PYCR1, RUVBL1, LOC100129648, TROAP, RPN1, NOL12,
CHRNE, TUBA8, RHEB, PKMYT1, RPAIN, TIMM9, HNRNPD, RPS15A, S100A6, CDCA8, CUTC, COL4A3, EDEM2, RTF2, NEK2, HJURP, CENPS, KDM4D, LOC80054, ANP32CP, RMDN1, AMELY, NUDT2, LOC100287590, ACTL7B,
GINS1, BAD, CGGBP1, GTSE1, ETFB, PSMD11, CENPM, CENPN, CMC2, PSMC3IP, PSME2, AKAP3, FBXL5, EPCIP, RABL6, SNAPC5, CDK1, CYREN, RPS12, FER1L4, RPL19, SPAG5, MRPS16, LHX5, ZNF205-AS1

Gene list: ABL2 knockdown 96h A549
